Silenced gene: EPHX3
Species: Homo sapiens
Database: CM4AI KOLF21J CRISPRi Gene Perturbation Atlas, Harmonizome

Up-regulated genes (232):
NECAB2, PRSS22, PANX2, MYT1L, ADAM20, SCNN1G, TMPRSS11F, SFXN3, C6orf118, PTPRH, GLUD2, MCUB, MYO1A, CCDC62, GALNT8, TDRD10, SEZ6L2, LTBP2, DPEP1, NLRP10, AAK1, GPR52, VWF, HOXC4, ADAM8,
ZBTB7C, WFDC6, TPTE, ODAD1, NOX3, TNFRSF6B, ZNF506, FAM209A, HOGA1, TUBB1, ZSCAN4, SFR1, TMEM238L, NCF2, ISLR, TTC29, SPEGNB, PCDHB10, GNG13, SMIM38, BMP8A, CD27, LTF, HLA-DQA1, TENT5D,
MATCAP2, HAL, SLC25A45, ASAH2, SPEF1, PLCZ1, L3HYPDH, GNRH1, SMIM41, OCM, VSTM2B, PTPRQ, ADGRG1, ENPP6, SH2D7, LRRIQ3, DHRSX, SLFN12L, CES3, GRK6, ZNF287, SLC35D4, SUPT20H, NAP1L5, MIA,
NR1D1, STARD5, SRPX, C8G, TEX101, ZNF346, IL1R1, CFAP52, PCDHB4, OR10AG1, OVCH1, CSDC2, FAM163A, ACTR3C, ARR3, RORC, H2AX, ALDH8A1, DLK1, DYNLT1, LRWD1, ARHGEF25, HYAL3, PRB2, MAP2K6,
PRSS38, AHSG, SEPTIN1, TBX1, ZNF296, C16orf78, C3orf80, TP53, FAM178B, NFAM1, GRIN3A, DEF6, MEPE, CFAP45, TIGIT, KCNJ2, DLEU7, KCNJ9, SLC6A2, AQP3, KLK14, CHRND, NEU4, SLC46A1, LEFTY1,
C17orf100, PNPLA1, PNMA8C, ITGB4, TMEM31, TMEM119, CRHR1, NPIPB7, VSIG10L2, UTS2R, ABCA10, TRAPPC8, NPIPA9, NIPAL4, P2RY11, CTSH, C12orf71, GPR21, EZHIP, LCA5L, ANKK1, SPHKAP, GPAT2, SMIM30, BTN1A1,
TRPM2, CLIC5, NDRG1, LOXL4, ZAN, TREH, RAB24, EVPL, CD36, PCDH20, CATSPERH, NDUFS2, TMEM235, KCNC2, ALOXE3, HSPB9, LGR5, MIOX, PRSS53, EDAR, UGT2B17, PSME3IP1, ADAMTS9, GRM6, PKDREJ,
PGA3, ZNF524, ZNF835, GJA3, ULBP1, TARS1, SLC6A20, P2RY2, RTL9, CLNK, PRAMEF20, GFAP, PPP1R3D, BTBD17, LRRC19, CST11, PAAF1, ISM2, BAHCC1, PCSK5, IQUB, SLC13A5, GPR146, SPATA12, KIF1C,
LIF, VARS2, TNR, ADCY4, C7orf57, OR2AT4, GPX6, PECAM1, AMDHD1, IL18R1, ABCC11, CFAP299, PIM2, PRPF18, WDR31, SIX1, TBX15, SCN3B, CCDC30, IL10RA, SPDYE4, TRIM38, TAS2R31, PTGS1, ZNF841,
FDXACB1, GPR82, TNFSF9, FAM221B, BTN3A2, SV2B, KRT72
